Williams-Beuren syndrome DOID-1928 human GSE16715 sample 903
Homo sapiens, Enrichr library Disease Perturbations from GEO

Study: GSE16715
Set type: genes differentially expressed in disease samples or models against controls
Resource: http://www.ncbi.nlm.nih.gov/geo/

Up-regulated or higher (290):
ACKR4, ACP6, ACYP1, ADGRG7, ADIRF, AHNAK2, AK5, ALDH1B1, ALDH6A1, ALDH9A1, ALDOC, AMPH, ANG, ANKRD46, ANLN, APCDD1L, ARL6IP5, ARNT2, ARSJ, ASAP2, ATRAID, AURKA, BAALC, BAIAP2L1, BCAR3,
BEX1, BIRC5, BLVRB, BMAL2, BST1, BTBD3, BTN3A2, BUB1B, BZW2, CA12, CA9, CCDC85C, CCL2, CCNB1, CCNG1, CCR10, CDA, CDC20, CDCA3, CDCA7L, CDKN3, CHCHD10, CHST7, CHURC1, CKS2,
CLEC11A, CLEC3B, CNTN3, CNTNAP1, COL4A2, CPNE3, CPXM2, CRYL1, CTNNAL1, CTPS2, CTSC, CTSK, CYS1, DDIT4L, DHCR24, DKK3, DLGAP5, DRAM2, DYNLT2B, ECI2, EEF1AKMT3, ENPP2, EPDR1, ERMP1, ERRFI1,
F3, FAM228B, FBLN7, FBN2, FBXL5, FBXO6, FCRLB, FDXR, FGF5, FHOD3, FOXM1, FUCA1, FUNDC1, GABBR2, GALNT15, GALNT6, GAS2L3, GBP2, GCNT1, GGH, GJC1, GLMP, GPC1, GPRC5A, GYG1,
HACD4, HADH, HAS2, HAUS4, HCFC1R1, HILPDA, HJURP, HLX, HOXD11, HSD3B7, HSPB3, HSPB6, IER5, IFIT1, IFITM1, IGBP1, IGFBP6, IK, IL13RA2, IL7R, IMPA2, INHBB, ISG15, ITGA3, ITGA6,
ITGA7, KANSL1-AS1, KHDRBS3, KIAA1958, KIF20A, KIF2C, KIRREL3, KLF5, KRT14, KRT18, KRT19, KRT34, KRTAP1-5, KRTAP2-3, LEPR, LHX9, LINC01119, LOC100288911, LOC100506100, LOC100507286, LOC100507547, LOC100507557, LOC285074, LOXL1, LTA4H,
LXN, MAB21L1, MACIR, MATN2, MGARP, MLPH, MOK, MOXD1, MRGPRF, MSMO1, MYH2, NCAPD2, NDNF, NOTCH3, NPR3, NRN1, NT5DC1, NTF3, NUAK2, NUF2, NUSAP1, OCEL1, OXTR, P3H3, P4HTM,
PAFAH1B3, PALLD, PAMR1, PCOLCE2, PCYOX1, PDGFC, PDLIM1, PENK, PFN2, PHF19, PHYH, PIMREG, PKIG, PLEKHA2, POLR3GL, POMZP3, PRC1, PRELP, PRSS12, PRXL2C, PSG1, PSG2, PSG3, PSG6, PSG9,
PSMB8, PSMB9, PTPRN, PTTG1, PUDP, PYCARD, PYGL, RAB3B, RAC2, RACGAP1, RASA4, RASA4CP, RASGRP1, RASSF3, RGMB, RHBDF2, RNASE4, RPL22L1, RUMY4, S100A4, SACK1D, SCFD2, SCG5, SCUBE3, SDC1,
SDC4, SEL1L3, SELENOW, SERPINB7, SHROOM3, SIMC1, SLC16A4, SLC17A5, SLC1A1, SLC67A1, SLC8A1-AS1, SNHG19, SNORD123, SPAG4, SPATC1L, SRGN, ST6GALNAC5, STARD4, STARD5, STEAP1, STEAP1B, STEAP2, STEAP3, STXBP6, SYNGR2,
SYTL2, TAP1, TCEA3, TCF7L1, TENM2, THOC3, THSD4, THYN1, TK1, TM2D3, TM4SF1, TMEM158, TMEM187, TMEM256, TNFAIP3, TNFSF12, TOMM34, TOX2, TPGS2, TRAPPC6A, TRHDE, TRIM59, TRPV2, TSHZ3, TSPAN13,
TSPAN5, TTC7B, UBE2C, UBE2T, UCP2, USP53, VAT1L, VCAM1, WDR54, WNK4, WNT5B, ZNF185, ZNF436-AS1, ZNF667-AS1, ZP3

Down-regulated or lower (310):
ACKR3, ACVR2A, ADAM12, ADAMTS6, ADGRD1, ADGRL4, AGAP4, ALDH1A3, ALDH1L2, ALPK2, AMIGO2, ANKRD36B, ATF5, ATOH8, BAMBI, BCLAF1, BLID, BMS1P1, BTBD19, C1S, C3, CALB2, CALD1, CCN4, CCNL2,
CCPG1, CDH2, CEP170P1, CFD, CFHR1, CHAC1, CHMP2B, CLGN, CLU, CMKLR2, COL12A1, COL15A1, COL16A1, COL5A2, COLEC12, COMP, CPZ, CSTA, CUL4B, CXCL12, CXCL5, CXCL6, CYP1B1, CYP26B1, CYTL1,
DACT1, DCN, DDIT3, DDIT4, DDX17, DDX46, DEPTOR, DIO2, DKK2, DNAJB9, DNM3OS, DPP4, DPT, DPY19L3, ECM2, EGFL6, EGR2, EIF3C, EIF4A1, EIF4EBP1, EIF5, ELN, EOGT, EXOSC6, FAM13B,
FAP, FAT4, FBLN1, FER, FERRY3, FGF2, FGF9, FGL2, FICD, FLG, FLRT2, FMOD, FNDC1, FRMD6-AS1, FTX, G0S2, GABBR1, GABRE, GASK1B, GATA6, GCH1, GDF15, GFPT1, GMFB, GOLGA6L5P,
GOLGA8A, GOLGA8B, GOLGA8H, GOPC, GOT1, GPCPD1, GPT2, GRAMD2B, GRIA3, GTF2H3, GTPBP2, GUSBP3, GXYLT2, HERC2P9, HMCN1, HMOX1, HNRNPA2B1, HOXC9, HSPA13, HSPA9, HYMAI, HYOU1, ID1, ID2, ID2B,
ID3, ID4, IGF1, IL20RB, IL7, ILKAP, INHBA, ITGA11, ITGBL1, ITIH5, KCTD15, KLF4, LENG8, LINC00597, LINC00968, LINC01002, LOC100131541, LOC100190986, LOC100272216, LOC100287387, LOC100289109, LOC100506395, LOC100506966, LOC100507248, LOC100507625,
LOC100510649, LOC114224, LOC155060, LOC284219, LOC399491, LOC645166, LOC654342, LOC727820, LOC728061, LURAP1L, MAFB, MALL, MAPK6, MBNL1, MEG8, MEIS3P1, MEST, MIR181A2HG, MIR21, MIR214, MIR22HG, MIR503, MIR503HG, MKX, MN1,
MORF4L2, MSANTD2, MSC, MSX1, MTHFD2, N4BP2L2, NBEA, NEAT1, NFKBIZ, NIBAN1, NPIPB15, NPIPB3, NPIPB5, NR1D2, NR2F1, NRCAM, NSUN5, OGA, OGT, OSBPL9, PALM, PBX1, PCDHGA8, PCK2, PCSK1,
PDGFD, PDLIM7, PKD1P1, PLPP3, PMEPA1, PMS2P9, PNPLA8, POLR2J2, POSTN, PPP1R3C, PRPF38B, PRR15, PRRX2, PSAT1, PSMA3-AS1, PTER, PTPN13, PTX3, RANBP2, RARRES2, RASSF8, RBBP8, RCC2, RGPD2, RGPD8,
ROR1, RSRP1, SAMD11, SEMA3C, SEMA5A, SEPTIN2, SERPINH1, SESN2, SETBP1, SFRP1, SFRP2, SGCG, SGK1, SH3BGR, SH3PXD2A, SHISAL1, SKIL, SLC20A1, SLC22A15, SLC22A4, SLC26A2, SLC38A1, SLC3A2, SLC4A2, SLC6A9,
SLC7A11, SLC7A6, SLFN5, SLTM, SMA4, SMAD7, SMARCAD1, SMG1P3, SNHG17, SOX4, SOX9, SPDL1, SPON1, SRSF11, SRSF3, SRSF6, SS18, STC2, STK32B, STMN2, SULF2, SUZ12P1, SVEP1, SYBU, SYNE1,
TAF15, TBC1D3H, TCIM, TENT2, TGFBR1, THRB, TMEM168, TMEM267, TMEM268, TMTC1, TNC, TNFAIP6, TNFRSF11B, TP53, TP53I3, TPM1, TPST1, TRIB3, TRPS1, TTC14, TWIST2, UCHL1, UFM1, USP34, UTP25,
VMP1, WARS1, WDR11, WSB1, XIST, ZFPM2, ZMAT4, ZNF207, ZNF469, ZNF652
